# KCNJ13

Organism: Homo sapiens
Source: Harmonizome dataset LINCS L1000 CMAP CRISPR Knockout Consensus Signatures
Set type: gene perturbation
Association: gene-gene associations by differential expression of gene A following perturbation of gene B
Measurement: gene expression by L1000 assay

potassium channel, inwardly rectifying subfamily J, member 13. This gene encodes a member of the inwardly rectifying potassium channel family of proteins. Members of this family form ion channel pores that allow potassium ions to pass into a cell. The encoded protein belongs to a subfamily of low signal channel conductance proteins that have a low dependence on potassium concentration. Mutations in this gene are associated with snowflake vitreoretinal degeneration. Alternate splicing results in multiple transcript variants.[provided by RefSeq, Feb 2010] (NCBI Entrez Gene Database, 3769)

Increased expression (249):
XIC, CHP1, MAGEA3, PRKCA, IKBKE, PODXL, MUC16, SLPI, MEF2C, SERPINB8, TNFSF10, DMD, MAGEA12, MYOF, HLA-DQA1, RGS4, LRIG1, ZMAT3, PLK2, AQP3, ARPP19, DNAJA3, TM4SF1, HOXB2, NIBAN1,
FGG, HEY1, HOXB7, SOBP, PDE8B, SERPINB3, HSPA1A, TNIK, S100A7, C3, RB1, OSMR, ABLIM1, TFPI2, BAG3, SERPINB4, ARHGEF3, MICB, KYNU, CITED2, ALOX5AP, L1CAM, YTHDF1, ENC1, PLP1,
MUC5B, PSCA, COG7, GPRC5A, BCAT1, GBP2, TNFSF4, CSRP3, FOXG1, MEIS2, SLC6A14, MUC4, RFTN1, IL6ST, NREP, CLDN10, SCGB2A1, FGA, NID1, AP1S2, AIM2, NQO1, LGALS13, PRSS21, GRAMD2B,
ATP2B4, ADM, PTCH1, MED1, IPO7, GNAS, BST2, LOXL2, CLEC2B, PKD1P1, MCL1, GASK1B, MYBPC1, FGB, GABRP, LYPD1, LAPTM4B, ZNF185, GIMAP4, NVL, PALLD, MUC5AC, DNAJA1, KIF2C, TRIM16,
WNT5A, CD58, PRDX1, ATXN1, MRTFB, GCNT3, KRT17, NMD3, CLIP1, AKR1B10, GPATCH8, PITX1, BICD1, F3, PDE4B, ACTG2, CARMIL1, MOXD1, SLN, SEC14L1, TMOD1, ADI1, ZNF512B, PLPP2, RBMS1,
DAZAP2, TTC3, CD55, LRP4, CHST15, TMEM100, ZNF277, CX3CR1, DENND2B, ID3, CCL17, ZEB1, GPM6A, LY96, BAALC, CCDC6, PI3, SCEL, POLG2, MAGEA1, RNASET2, PLIN3, FN1, DIPK1A, NEAT1,
ATP2A2, SYNM, RGS10, NELL1, NPIPA1, REEP5, RSL1D1, S100A10, ARHGAP12, LAMA4, NHERF1, UPK1B, AP1S1, ABCG2, CP, AMDHD2, SMC1A, SNTB1, ASAP1, TNFRSF10B, ANKRD1, TMEM45A, MMP11, PRDX6, TRIB2,
HOXB6, ELAVL1, TFAP2C, GFAP, GTF2I, F2R, RPS27L, DAPK1, MEF2A, FOXN3, DEPP1, C1RL, HSPA8, MTUS1, FDXR, PLEKHA5, AKAP12, SET, EIF4B, CLEC2D, STOM, PAM, RFC2, HSPB1, PMP22,
ATP9A, ATP6V0A4, MECOM, GSR, IGFBP1, RABGGTB, PMP2, AKAP1, GAD1, YBX3, SCN3A, EPAS1, PCLAF, SOS1, HAMP, RANBP9, PHB2, ADORA2B, MRPL18, LSM8, HTR2B, EEF1A2, GOLM1, TMEM132A, SULT1A1,
HAND2-AS1, DDX42, RRAS2, PFKP, SNCAIP, SLC34A2, MEX3D, TNNC1, UCP2, NAV2, APBB2, ABCC3, MYOZ2, PTPRZ1, TPI1, SNAPC3, UXT, CD53, MPPED2, MAGEA4, VSIG4, VAPA, SCARB2, EXOC5

Decreased expression (249):
RPS4Y1, ADIRF, MAP7, RNASE1, OLFM4, TPSAB1, EIF1AY, AZGP1, STK10, CDH1, TSPYL5, TMEM176B, KRT19, CEP15, LXN, SELENOP, AREG, INHBA, ELN, COMP, CXCL14, CEBPA, TMEM176A, CXCL12, TSPAN13,
TNFAIP6, GAS6, AOC1, QPCT, IFI27, ANPEP, CD320, VTCN1, CRABP1, KDM5D, SPINT2, AKR1C3, CTSK, FABP4, GALNT3, XYLT1, EFNB2, DDX3Y, CLCA1, IFI6, NFKBIE, TIMP3, HSPA2, ID4, CCL19,
PNKP, GLB1L2, AQP1, SELENBP1, GAL, TBX3, CACNA2D2, PCK2, REG1B, MFAP5, GALC, LPXN, APLP2, KCNJ15, IGFBP6, PRDX2, ABCB1, KRT20, MMP9, CTSZ, REG1A, CCNB1, APOD, CD36, HMGB3,
IL1R1, KLF10, DENND2D, TLCD3A, CPA3, PDGFD, ARHGEF40, RNF128, PDGFRL, ZSCAN18, MT1M, ACAA2, CLEC3B, QDPR, MFAP2, PDCD4, EPB41L3, PLIN2, FCGRT, OLFM1, KIAA0930, CASP1, INSM1, FBXL5, SCUBE2,
DIXDC1, ZBTB20, MUC2, PTPRD, TAGLN, GPX2, GLA, CHN2, BMP2, CADM1, TST, HSD17B11, IFITM1, PCP4, SERPINE2, SPINK4, PCK1, PTGER4, MT1E, ESRP1, SPON2, ZNF331, SLC6A8, PID1, COL14A1,
MYO1D, FBLN5, LSM5, GALNT11, LPAR1, FBLN1, FASN, ZFP36L2, LRP2, AMACR, DACH1, INSIG1, PTN, ASPN, SERPINF1, ABCA2, NEBL, RAPSN, NSG1, DCN, OMD, MYCL, HS3ST2, PTGS2, PPA2,
HEPH, CLDN3, EPCAM, GDPD5, GOLGA8H, SEMA5A, CPQ, LTBP2, DPM3, SERPINB5, TMT1A, CPB1, LGALS4, CAPG, L1TD1, LEFTY1, ACAT1, THAP12, HAT1, EPHB2, LRRC15, TSPAN4, PLXNC1, DEFA5, HMGB1,
CKS2, CCL21, ATP5ME, ATP10D, DIO1, MXRA8, FST, ATP8A1, KCNE4, SLC7A8, PIP, G3BP1, REG3A, SKP2, IL1A, FRZB, ZNF165, ACADVL, SLIT1, NUP58, MPC2, ZG16, ST14, GREM1, COL17A1,
CA4, SEC62, AHSP, FXYD6, FUT8, HTATIP2, STK26, MARCHF8, ARMCX2, IRF6, NINJ2, ISYNA1, CFD, PTGDS, MMP19, SLC30A1, VWA5A, G0S2, CPVL, KCNJ2, SLC46A3, RAPGEF5, TCEAL9, HGSNAT, SLC19A2,
CDC20, FABP1, FADS1, UBXN6, EXT2, TNS1, SLC26A3, SLC16A4, PARM1, MGP, CST3, COL8A2, LGR5, LCK, KIF1A, CHRDL1, ADD3, UBE2S, HBD, WDTC1, NMRK1, PRKACB, MYBL1, KRT14

Link: https://ncbi.nlm.nih.gov/gene/3769
